Gene list: Genes Up-Regulated In Endothelial Cells Of R6/2 Vs WT PMID32681824
Species: Mus musculus
Database: Enrichr library HDSigDB Mouse 2021
Study: PMID:32681824
Set type: gene signatures collected for Huntington's disease research
Resource: https://www.hdinhd.org/

Genes (263):
Prkce, Ppig, Tmcc1, Pde8b, Plxna2, Sf3b2, Mib1, Mprip, Csgalnact1, Sparcl1, Fam193a, Ccnd3, Stxbp5l, Scg2, Epc1, Rbm26, Ldlrad3, Shank3, Ypel2, Atf7ip, Marf1, Rictor, Diaph2, Klf7, Rab6a,
Dlc1, Nufip2, Cd200, Ube2e3, Hspa5, Scaper, Syne1, Zdhhc17, Apod, Sema6a, Mboat2, Dock9, Pde4d, Mob3b, Txlng, Magi3, Mff, Negr1, Cgnl1, Rnf213, Grip1, Cnot4, Lrba, Lin52, Ncor1,
Pspc1, Arid2, Rcan2, Cox8a, Fut8, Abcg2, Spock2, Senp7, Srsf5, Rfx7, Colec12, Erbin, Lmntd1, Csnk1g3, Il1rapl1, Fbxl17, Ahcyl2, Ube2h, Nfib, Lrrtm4, Ddx50, Stk24, Rsrp1, Arhgef1, Eif1,
Sgcz, Kdm5c, Cdh18, Bbip1, Tnrc6c, Kmt2e, Zmynd11, Cnot6l, Xpr1, Ccdc141, Phlpp1, Rasal2, Brwd1, Ap1s2, Kmt5b, Tpr, Parvb, Selenop, Phf3, Rsf1, Pclo, Lrp1b, Mecom, Vapa, Erc1,
Sox5, Zwint, Glud1, Gria2, Lrrc4c, Pcsk1n, Lingo2, Acap2, Tanc2, Rps8, Sgms1, Slc39a10, Numb, Dip2c, Tmtc2, Csnk1a1, Coro2b, Pitpnc1, Ttr, Dlg2, Bcar3, Adgrl3, Rora, Elf1, Arhgap26,
Cobll1, Ptbp3, Grm7, Rtn1, Ubr1, Grm3, Bex1, Shoc2, Ankrd13c, Ccdc85a, Calr, Tcf4, Luzp1, Prrg1, Arfgef1, Epas1, Braf, Itpr2, Gpc6, Tsc22d3, Ubn2, Ireb2, Rapgef5, Prkch, Hnrnpa2b1,
Smarca2, Usp34, Rbms1, Rdx, Sdcbp, Ppfibp1, Gab1, Ddx24, Mon2, Gpatch8, Stxbp1, Chfr, Tmsb4x, Rabgap1, Ncam2, Sorbs1, Gpm6a, Ccny, Serinc1, Atp6v1h, Nbeal1, Ano4, Plcl1, Ppp2r5a, Nsd3,
Akt3, Pard3, Gabrb3, Srgap2, Plxdc2, Mast4, Atp13a5, Cdh2, Ptprj, Akap10, Tjp1, Fnbp1l, Hspa8, Setx, Agmo, Sntg1, Ralgapa1, Ghr, Stmn3, St6gal1, Ncoa1, Ddx5, Aldh2, Atp10a, Edil3,
Lsamp, Kif5b, Serinc3, Vps13a, Rapgef1, Klhl2, Arhgap29, Enpp2, Tbc1d4, Robo2, B3galt1, Ralyl, Slc24a3, Timp3, Cdk13, Abr, Pros1, Susd6, Dennd5b, Chst11, Pcdh10, Baz2b, Nrxn1, Mat2a, Ppp4r1,
Rtn3, Arhgap18, Pik3c2a, Hectd1, Pcdh9, Psap, Arhgef12, Rhoa, Herc1, Ube3a, Stag1, Ino80d, Cntnap2, Akap9, Uchl1, Ldha, Trip12, Cadm2, Magi2, Rabgap1l, Ttc3, Srrm2, Palmd, Map3k1, Fto,
Pik3ca, Kcnip4, Hip1, Ank2, Smchd1, Tcf7l1, Ankhd1, Igf1r, Grb14, Frmd4b, Ap3s1, Arhgap21, Ywhae
